Gene set: CPC008 HT29 6H-BRD-K00555438-10.0
Species: Homo sapiens
Database: Enrichr library LINCS L1000 Chem Pert
Set type: genes differentially expressed after treatment with a drug or compound
Resource: https://clue.io/

Up-regulated or higher (14):
PTK2B, SH3BP5, CEP57, ALDOB, ECEL1, CDK10, AMZ2, RNF34, KANSL1L, USP14, ABCA1, INVS, CREB1, ERGIC3

Down-regulated or lower (11):
- TAF6 (TATA-box binding protein associated factor 6)
- AURKA (aurora kinase A)
- NPAS2 (neuronal PAS domain protein 2)
- CCL18 (C-C motif chemokine ligand 18)
- OXA1L (OXA1L mitochondrial inner membrane insertase)
- TALDO1 (transaldolase 1)
- KRT31 (keratin 31)
- DICER1 (dicer 1, ribonuclease III)
- CYP2A7 (cytochrome P450 family 2 subfamily A member 7)
- NPRL2 (NPR2 like, GATOR1 complex subunit)
- RPP38 (ribonuclease P/MRP subunit p38)
